Organism: Homo sapiens
Source: Harmonizome dataset CMAP Signatures of Differentially Expressed Genes for Small Molecules
Set type: small molecule perturbation
Association: gene-small molecule associations by differential expression of gene following small molecule perturbation
Measurement: gene expression by microarray

Increased expression (96):
ADGRB2, AGAP2, AGXT, AMOT, ARHGAP44, ATP10B, BAAT, BTG2, C8A, CABP1, CCDC198, CCL2, CD244, CD79B, CDH6, CHRNA4, CSF1, CXCL8, CYSLTR1, ELOVL5, EPB41L1, EPO, ESR1, ESR2, FAM234B,
FGFR2, FOXP3, FPR1, FRMD4B, GABBR2, GABRA5, GNA15, GPR85, HNF4A, HPCA, HSD3B1, HSD3B2, IFNA8, IGFALS, IGLJ3, IL1RN, IQSEC2, ITGB8, KCNE2, KIF25, KLHL25, LDLR, LIPG, LOXL3, MELTF,
MEP1B, MNMIP1, MPPE1, MTHFR, MUC4, NFATC1, NME8, NRG1, OAS1, ONECUT2, OR7C1, P2RY1, PAX2, PAX8, PDE6B, PEX5L, PML, PODXL2, POU1F1, POU6F2, PRB1, PRELP, PTCRA, PTGER1, PTPN12,
RBM12B-AS1, RGS16, RIMS2, RUNX1, SASH3, SLCO2A1, ST14, STMN2, TAC3, TACR1, TMPRSS4, TNFRSF11B, TSPY1, TTC9, VNN1, ZCCHC14, ZFAND5, ZFP30, ZNF407, ZNF76, ZZEF1

Decreased expression (98):
ADAM23, AGPAT3, ANKRA2, ARAP3, ARB2A, ARHGEF1, ASB7, ATAD5, ATP1A3, BAK1, BGLAP, C10orf88, CAND2, CBX8, CDC42EP1, CEP112, CLASRP, CLCN5, CNTLN, COG4, CTSO, DDX60, DENND4A, DNAL4, DPY19L2P2,
E2F8, EPHX2, FAM50B, FANCE, GBF1, GLDC, GTF2H2B, GUCY1B2, H4C5, INF2, IPO8, KATNBL1, KIAA0319L, MANSC1, MBTPS2, MFHAS1, MFSD11, MRPL44, MTR, MXD3, NABP1, NDP, NLK, NUP62CL, P2RY6,
PAK3, PALMD, PCOTH, PLA2G7, POLR1B, PPT2, PRKAA2, PRPH, PRR7, PTK7, RABL6, RAPGEFL1, RBL1, RCBTB2, RETSAT, RHOBTB2, RNF121, RNF2, RPAIN, RPL23AP32, RRAGB, SCG5, SH3TC2, SHROOM2, SLC14A1,
SLC25A10, SLC27A3, SLITRK5, SMARCD3, SPRYD7, STARD3, SYNE3, TENM4, TMEM186, TMEM53, TOR3A, USP18, WDR76, XRCC3, ZKSCAN3, ZNF137P, ZNF189, ZNF205, ZNF264, ZNF385D, ZNF408, ZNF702P, ZNF767P

Gene set: cyproheptadine-6740
